# amphotericin B-6303

Organism: Homo sapiens
Source: Harmonizome dataset CMAP Signatures of Differentially Expressed Genes for Small Molecules
Set type: small molecule perturbation
Association: gene-small molecule associations by differential expression of gene following small molecule perturbation
Measurement: gene expression by microarray

Increased expression (100):
VAV3, CXCL3, TLX2, PDE6B, CDH1, CYP3A5, CXCL2, RNGTT, TNFSF10, EMX1, RAB11B, PTPN18, KCNAB1, BTBD8, ERAP1, TUBGCP2, CDH8, CASP1, CXCL1, RASAL2, ICAM1, ATG10, CCDC198, TRABD, CCT6B,
VPS13D, RPH3A, MST1, RELB, RERE, MUC5B, TRAF3IP2, JHY, TMEM53, UPF3A, LMTK1, CCDC40, HPS1, BCL2L11, SOS2, KAZALD1, RHEB, STX2, SNAP25, KIDINS220, PRODH2, ACAN, PCDHGA10, ADTRP, CCNK,
ZNF484, HMOX1, USP19, CDH10, LINC00574, ERC2-IT1, PLK3, CACNG4, MTHFR, RNF39, KRT75, RNF122, PHF7, SMARCA2, TGFB2, HIF1AN, IKBKE, SRF, LARP4B, RTN2, KYNU, ATXN1, ST6GALNAC4, SPTBN5, FYB1,
SLC9A2, ZMAT5, LLGL1, TNFRSF11B, RAPGEF2, RAB3IL1, ARID1A, PAPPA2, MMP14, ATG3, SERHL2, TBL1Y, ASTN1, CLUHP3, MLLT3, HNRNPU, CXCL6, SAMD9, CELSR2, CLEC4E, PRICKLE3, ARHGAP33, MYO7A, CXCL8, SIGLEC8

Decreased expression (99):
ADAMTS1, ADAT1, ADPRM, ALDH2, ALKBH4, ARHGAP10, ARHGEF5, ARRB2, ATAD5, BACH2, BAMBI, C11orf71, C1orf159, CASD1, CDH3, CEP72, CEP85, CIDEC, CNIH3, CNNM4, CPA4, CRIP1, CRYBA2, CYP27A1, EPHA4,
FAAP100, FBXO46, FER, FGGY, FSD1, FURIN, GCHFR, GID4, GLT8D2, GNG7, GPATCH2L, HIVEP3, HOXC4, HSD17B2, IDI2-AS1, ITGB2, ITPKC, JMJD4, KDM4D, KLF2, LPAR6, LYL1, MAD1L1, MAGEF1, MAPK12,
MAPK3, MBTD1, MUC3A, NR1H3, NT5DC3, OLFML2A, OR7E47P, ORAI3, P2RX5, PACSIN3, PAFAH1B2, PARD6A, PCDHGB5, PCSK7, PHC1, PHGDH, PLEKHA6, PLEKHO2, PRR7, PSKH1, RECQL4, RNH1, SARS2, SH3TC2, SIGIRR,
SLC12A8, SLC14A1, SUZ12P1, SYT17, TAGLN3, TKFC, TMBIM1, TRPM2, TSKU, TSPAN8, TUBA3C, TWF2, WDR18, XAB2, ZBTB39, ZFP36, ZKSCAN3, ZMYM3, ZNF197, ZNF324, ZNF408, ZNF442, ZNF816, ZNF862
